MYB KO MOUSE GSE19528 CREEDSID GENE 2197
Mus musculus, Enrichr library TF Perturbations Followed by Expression

Study: GSE19528
Set type: genes differentially expressed after knockdown, knockout, mutation or overexpression of the named gene
Resource: http://www.ncbi.nlm.nih.gov/geo/

Up-regulated or higher (210):
Stat4, Slc6a19, Pde3b, Itgb7, Rplp0, Ndufc1, Uqcrh, Acat1, Rpl34, Cks1b, Hspe1, Prex1, Dnajc15, Rpl4, Ap2s1, Rps12, Psmg1, Rpl26, Gramd2b, Rpl38, Selplg, Gzma, Rps2, Rpl36, Mrpl23,
Hsd17b11, Rps5, Atp1b3, Eif3e, Plxnd1, Lcp1, Rps13, Arhgdia, Eif3i, B2m, Lpar6, S100a10, Rpl18, Tnfaip8l2, Srgn, Actg1, Fkbp1a, Lsp1, Tecpr1, Rps21, Emb, Hint1, Plekhf1, Eef1b2, Socs3,
Gstp1, Arhgef3, Rpsa, Slc25a37, Ldha, Rps20, Slc25a4, Stambpl1, Fbl, Traf1, Impdh2, Nme2, Il2ra, Ndufb10, Eef2, Snx1, Park7, Atp5mc3, Rpl37a, Selenop, Ahcy, Tdrp, Npm1, Rps26, Rplp1,
Dock2, Snhg8, Maf, Stt3b, Rps23, NR1I4, Septin9, Rps10, Cept1, C1qbp, Glrx5, Myb, Tmsb10, Rps28, Hspd1, Sh3bgrl3, Rps9, Hsd11b1, Atp5f1e, Epsti1, Trim26, Rpl36al, Rpl36a, Rpl27a, Pkm, Stk10,
Cnn2, Snrpd2, Rpl13, Rps19, Cd53, Nme1, Tkt, Rpl15, Abhd8, Rpl35, Arl4c, Rps15, Tesc, Drc1, Iscu, Fabp5, Gpsm3, Il18r1, Rpl22, Rpl28, Kpna2, Rras2, Irf6, Polr2k, Rpl3,
Eef1g, Rasa3, Cct5, Snhg6, Npc2, Pabpc1, Rps27a, Fxyd5, Ndufs2, Rpl10, Ltb, Ybx3, Rpl32, Hmgn1, Macroh2a1, Ccr7, Cd52, Cd2, Uqcr11, Tle6, Anp32b, Pebp1, Rpl23, Atp6v0d1, Ppdpf,
Sesn1, Tmem71, Sgk1, Pbdc1, Hsp90ab1, Jakmip1, Card6, Naca, Rpl19, Gng10, Rps8, Stk4, Tiparp, Ndufv2, Cox5a, Rps11, Rpl11, Tle5, Shisa5, Snrpf, Pgam1, Snrpg, St6gal1, Ndufb5, Rpl6,
Ndufv3, Fosl2, Tnip1, Rpl22l1, Tomm6, Gas5, Usp18, Rps6ka1, Atp5f1d, Crispld2, Rps7, Itm2a, Capn3, Ppib, Ssh2, Cox7a2l, Ndufb9, Als2cl, Cd27, Cass4, Uqcrb, Rpl13a, Prkcq, Fdx1, Rplp2,
Rpl21, Rps18, Ndufb11, Itm2b, S100a11, Thy1, Rpl10a, Rpl14, Xist

Down-regulated or lower (297):
Acp5, Actb, Actr3, Ada, ADSS, Agfg2, Akap12, Akap8, Ankrd13a, Ano6, Anp32e, Anxa2, Ap3s1, Aqp11, Arhgdib, Arid2, Arl6ip1, Arpp21, Arsi, Atl2, Atp6v0c, Bach1, Bcl6, Btg2, Bud31,
Bzw1, C1galt1, Cactin, Calm2, Camk4, Caprin1, Capza1, Casp2, Cbfb, Cbl, Cbx4, Ccm2, Ccnd3, Ccng2, Cd164, Cd247, Cd24a, Cd3g, Cd4, Cd6, Cd96, Cdk17, Cdkn2d, Celf2, Cep85,
Chmp1b, Clk1, Cnot2, Cnot6, Commd1, Csrp1, Ctcf, Ctnnb1, Cxcr4, Cyb5a, Dck, Dctn6, Ddit4, Ddx17, Ddx39a, Ddx3x, Ddx3y, Ddx5, Ddx54, Def6, Desi1, Dgke, Dgkz, Dhrs3, Dhx15,
Dhx9, Dnaja1, Dnajb1, Dnajc7, Dntt, Dynll1, Edem1, Eef1a1, Eif4a1, Eif4a2, Eif4e3, Elf1, Endou, Ets1, Ezh2, Ezr, F13a1, Fam107b, Fam216a, Fbxl12, Fbxl14, Fgfr1op2, Fmnl2, Fyb1, Gfi1,
Glcci1, Gmfg, Golga7, Gpbp1, Grk2, Gse1, Gsn, Gtf2h4, H2az1, H2az2, H2bc27, H3f3a, H3f3b, H4c3, Hacl2, Haus3, Hibadh, Hmgb1, Hnrnpa2b1, Hnrnpab, Hnrnpf, Hnrnph1, Hpcal1, Hsdl1, Hspa8,
Icam2, Ifngr1, Il17ra, Irag2, Itga6, Itpr1, Kdm3a, Klhl6, Lat, Lbr, Lck, Ldhb, Lgals9, Lig4, Lmnb1, Lonrf1, Lxn, Ly6d, Map1lc3b, Mbtd1, Mbtps1, Mcl1, Mfhas1, Mier1, Mns1,
Morf4l1, Mprip, Mrfap1, Mrpl24, Msl2, Mta2, Psap, Mylip, Nabp1, Nebl, Nfatc3, Nfkbia, Nherf1, Cnp, Nr3c1, Tec, Nrip1, Nrros, Nsg2, Oaz1, Ogt, Osbpl8, Ostm1, Pcmtd2, Pfn1,
Phf23, Pik3ip1, Pknox1, Pnrc1, Ppia, Ppp1ca, Ppp1r3b, Ppp2ca, Ppp2r5a, Ppp4c, Ppt1, Pqbp1, Prep, Prps2, Prr14, Psma6, Psmc4, Pten, Ptma, Ptprf, Pycard, Qrich1, Rad21, Rag1, Rag2,
Rap1b, Rapgef3, Rbbp4, Rbm3, Rcsd1, Rgcc, Rmnd5a, Rnf125, Rnf145, Rnf167, Rnf187, Rpa3, Rsrp1, Saraf, Sash3, Satb1, Scn4b, Selenok, Sema4d, Sf3b1, Sh2d1a, Sh3bgrl, Sin3b, Skp1, Slamf1,
Slamf6, Slc16a1, Slc28a2, Slc30a4, Slc38a2, Slc43a1, Slc44a2, Smarca4, Smarcd2, Smc4, Smoc1, Snu13, Sox4, Sp3, Spata13, Spint2, Sqstm1, Srsf1, Srsf3, Srsf4, Srsf5, Srsf6, Srsf7, Ssbp2, Ssna1,
Stag2, Stap1, Stat5a, Stat5b, Stmn1, Sun2, Swi5, Taf9, Tap2, Tapt1, Tardbp, Tbc1d10c, Tcf12, Tcf7, Tdp2, Tdrd5, Tespa1, Themis, Tmsb4x, Tnfaip3, TRA, Tra2b, Trat1, Trim11, Trim17,
Trim28, Tsc22d3, Tspan13, Txnip, Ubald2, Ube2s, Ubl5, Uspl1, Wasf2, Xbp1, Xrcc6, Xtbd1, Ypel2, Ythdc1, Ythdf2, Ywhah, Ywhaq, Zbed4, Zbtb18, Zfp36l2, Zmym1, Znrf1
